Organism: Homo sapiens
Source: Harmonizome dataset LINCS L1000 CMAP Signatures of Differentially Expressed Genes for Small Molecules
Set type: small molecule perturbation
Association: gene-small molecule associations by differential expression of gene following small molecule perturbation
Measurement: gene expression by L1000 assay

Increased expression (131):
1060P11.3, ACAT2, ADAMTS5, ALB, ALOX5, APBB2, AREG, ARHGEF3, ATF3, BCL6, BHLHE41, CCNA1, CCNG2, CD86, CD99, CHI3L1, CLEC2B, CNPY3, COL14A1, COL15A1, CTTN, DAXX, DCLK1, DEPP1, DHCR24,
DIPK1A, DPYSL3, EGFL6, EIF1B, ENAH, ENPP2, EPAS1, ERAP2, EVI2A, FADS1, FAM13A, FAP, GAGE3, GDF15, GEM, GPNMB, GULP1, H1-0, H1-2, HBB, HMGCS1, HOXB6, HOXC6, HSPA6, IDI1,
IDO1, IGF2BP3, IGFBP2, IGFBP5, INSIG1, JUN, JUND, KLF6, KRT23, LDLR, LRRC17, LYZ, MAGEA12, MAGEA3, MAGEA6, MAGEB2, MAN1A1, MARCKS, MSMO1, MTUS1, MYBL1, NCF2, NDP, NIBAN1, NID1,
NRN1, NTRK2, NUPR1, OSR2, PALLD, PEA15, PEG10, PLIN2, PLPP1, PLPP3, PMAIP1, PSAP, RB1CC1, RFTN1, RGCC, RNF167, RRAS2, RRS1, SCD, SCGB1D2, SCGB2A1, SCGB2A2, SCML1, SDC2, SEMA3C,
SERINC5, SERPINA1, SFRP4, SHOX2, SLC38A1, SLC6A8, SLC7A11, SMARCA1, SNAI2, SOCS1, SQLE, ST13, STC1, STX1A, SYBU, TFRC, TGFBR3, TMEM158, TMEM176B, TMT1A, TRD, TRDV3, TRIB3, TRIM2, TSC22D3,
TUBB2A, TWIST1, VEGFA, VTCN1, WDR45, WLS

Decreased expression (44):
ABAT, ADI1, AK2, AK4, AZU1, BEX1, BST2, CCND2, CD59, CDH2, COCH, CTSG, CYTL1, DDX3Y, EIF1AY, EIF5A, FAM162A, FAM216A, FBN2, FIBP, GINS2, HES1, ICMT, KDM5D, KRT13,
KRT5, ME1, MYB, NIT2, NME4, PCCB, PENK, PLAC8, S100A2, SLC27A5, SLC35B1, SNRNP25, SPINK2, TOR1A, TSPYL5, UBE3C, UGCG, YWHAE, ZNF586

Set: BRD-K68185022_Ursolic Acid_PL21_6.0_h_70.07_um
